Organism: Homo sapiens
Source: Harmonizome dataset LINCS L1000 CMAP Chemical Perturbation Consensus Signatures
Set type: small molecule perturbation
Association: gene-small molecule associations by differential expression of gene following small molecule perturbation
Measurement: gene expression by L1000 assay

Increased expression (250):
FEZ1, MTERF3, NINJ2, ORM1, MEST, IL18, CHI3L1, EMILIN1, HOPX, TIMM22, APOBEC3B, ACSS3, CLPX, CRABP1, ZBTB38, SMTN, CDO1, GID4, CD82, RGN, LOC283683, SULT2A1, ITIH2, CTNND2, ICAM4,
SBNO1, APOC2, F3, ARG1, KCMF1, SYNM, ZNF362, HCFC2, FAM30A, CYP2C9, SERPINA7, SPINK2, RALBP1, JAG1, ZBTB16, LPIN1, LPIN2, MAP4K5, APC, PTPRZ1, SCRG1, FOXL1, EPB41L4B, TSC22D2, IDS,
KCNMB1, FEM1B, GPR135, OTC, GPX7, CD9, GAS7, ZBTB35, CTNND1, GFI1B, TTR, OTOR, CLINT1, ACHE, F13B, PARD6B, CES1, AGT, PENK, MPHOSPH10, RAD17, TOPORS, PINK1, TNFRSF17, TUBD1,
NT5DC2, LMO1, DUSP22, KIF3A, BAALC, MYL12B, KANSL1L, TNF, GPM6B, MSH3, RDH14, ELL2, MINDY2, SMYD3, MYO1D, MAP2K5, ASGR1, RABIF, PRMT2IP, SHISAL1, GRHL2, MEF2A, MYL12A, ARHGAP35, TZMP1,
ATP2B3, COL4A2, PCDHB11, MBL2, BMP8B, STK17A, PIK3CA, EDIL3, SLC43A1, SERPINC1, C1orf54, RPL7A, SPHK1, ATOX1, PPP2R2B, FNBP1, SERPIND1, TES, MN1, TMEM147, APOH, AP1S2, TM2D3, CHD1L, UBAP1,
LAT2, TRPM4, ALAS1, POU3F1, CHKA, PLXNA2, ZPR1, SLC36A1, APOA2, SATB2, MPDZ, RFC1, LTBP1, RASSF2, SLIT2, CDYL, STK38L, MAPKBP1, CRCT1, CPB2, RAB33A, NFKBIL1, DNAJC6, SLC6A14, CTSE,
PDE7B, SGK1, UGT2B4, KRT9, FKRP, ECE2, AIM2, ROBO4, CRHR1, SOX10, GRAMD4, EPAS1, TTC1, TTYH1, SOX3, SERTAD2, F5, PAH, FNDC4, MYL1, ARPC5L, ROCK2, STAP2, MRPL36, SREK1IP1,
S100P, TULP1, RAP2A, CT62, PIPOX, AHSG, COX6A1, ITGBL1, BZW2, IGFBP1, PEX13, TSLIG2, RABGAP1, ATP8A1, AMBP, RPS6KA3, RNMT, ALB, SNHG3, GPATCH1, CUL2, NDC80, RITA1, PCDHGC3, RPL26,
CDC42EP1, HUS1, CORO2B, OSMR, GNRH1, CPN2, FAXDC2, CRP, TSPAN2, RETN, SLC38A4, UBA2, ZNF211, PSCA, CAMK2B, PCDHGA3, UNC93A, SRRD, QTMAN, INAVA, CCDC88C, DEPP1, CADM1, ELOC, KIAA0586,
APOB, NLRP3, PHLPP1, STRN4, TUT7, HGFAC, RBM12B, NDRG1, SLC6A15, NR0B2, NTAN1, KMT2B, PKP1, RB1CC1, PHLDA2, FXR2, MBIP, SGMS1, ISCU, ATP13A2, B2M, SERPINA4, CD5L, SORL1, TMEM35A

Decreased expression (282):
FAT1, STX4, RAPGEF3, PCLO, TBXAS1, ADAMTSL4, CIAO3, ZBTB24, UBA7, PTPRO, PDHX, TLX1, SNTB2, LINC01565, PDGFRL, ACD, CD209, MME, CNTN5, ADAMTS3, NOD1, ANKRD6, PPP2R3A, NDUFB2-AS1, CTCF,
KIR2DL1, ORAI3, TPK1, FGF20, XPO6, FRK, PYCR1, QSER1, EDC4, PMM2, UBE2I, PCCA, DGLUCY, CARD14, LEP, EGLN3, DNAJC11, LGALS9, HNF1B, RNPEP, COMMD9, DPEP1, MMP12, IFT70A, COLEC12,
SRSF3, PELI2, POU4F1, WDR91, PLCB4, ENPEP, CFD, MTCL2, CYP19A1, FAM66D, UCP2, FARP1, TRIM38, MEP1B, EFCAB14, ARHGAP45, ACKR4, FMO1, DRC4, MAGEA10, CFAP298, PAFAH2, SFMBT1, CYSLTR2, LYPLA2,
RRH, MMP1, SPTLC3, BABAM1, USH1C, DHX38, TRIM14, COPZ1, TTN, MCM3AP, PRR13, ABCC1, THAP7, USP10, LUC7L2, SEMA3G, CER1, MPP1, DMBT1, PSMC1, PAN2, AGL, TDRD12, TRAM2, CBFA2T2,
GHRH, NCKAP1L, MICAL1, TRAF3IP3, TBC1D5, EMILIN2, NECAB3, ZNF205-AS1, MAP3K12, MMP27, RIPOR1, PTPA, PLEKHS1, TERF2, CD1A, DUSP1, CLUL1, NAXD, PDGFC, REV3L, GRPR, CYP2U1, VPS4A, SEMA3C, FAM86C1P,
MMACHC, WWC1, FCAR, IFNA21, CFB, MC4R, CHRNA10, KARS1, PRDM5, IFT38, AMMECR1, KIAA0040, ZNF702P, AP2M1, SYK, SMPD2, PNPLA4, RBMX, CLUHP3, SEPHS1, FCMR, OR51E2, NCF2, CCDC7, SYNGR2,
GPA33, HIPK2, CBX5, SLC22A2, QRSL1, TSN, WDR4, RPL10, SOCS2, ASPHD1, PCGF2, COPS6, PSG2, SMARCD2, HCFC1R1, LYVE1, RAG1, HBE1, PROCR, INPP5J, PEX2, TREML2, KCNJ16, SPG7, COASY,
RAB17, GALNT7, KHDRBS1, HK3, RAP1B, DOLK, RUVBL1, HCFC1, KXD1, CLCN5, NR2F6, EMC8, GSS, RHOT2, LBR, FCER2, BLMH, CST1, DNMT1, ALOX5, CLN3, NPY6RP, EIF2B5, SEC13, RANBP3,
SNX29, PKP2, ALG12, PGD, SLC35A2, ORC2, SERPINA1, CDK20, PSMB10, TCF25, CIITA, TULP4, ABCA4, PARD6A, FSD1, FGGY, TRIM32, NFKB2, PFKFB4, NOX1, KIR2DS4, TBX3, FNBP1L, SRSF7, CLDN14,
ROR2, STK10, VENTX, CNOT1, PPP1R17, GRK3, ZNF821, PTGER1, ARMC9, NAT10, KRT19, PRDM9, PGAP4, AP2A2, ANP32B, UBFD1, HNRNPD, RNF125, ARRB2, LARP4B, SNF8, ASCC3, LGALS13, MID1IP1, GRM8,
AKAP12, CACNA2D2, TMX2, ISYNA1, KRTAP1-3, UTP18, SEC14L1P1, CNDP2, FHIT, M6PR, BMP4, PHB1, PTPN4, SUPT20H, NECAP2, CD2BP2, SUSD5, TCIRG1, P3H4, GALNS, MYO15B, CPA3, TBC1D8B, GGA2, G6PC3,
ANGPTL2, DDX39A, MAP2K6, INTS9, MARCHF1, TUB, RIC8A

Set: BRD-K77345736
